CPC002 HCC515 6H-aminopurvalanol a-10.0
Homo sapiens, Enrichr library LINCS L1000 Chem Pert

Set type: genes differentially expressed after treatment with a drug or compound
Resource: https://clue.io/

Up-regulated or higher (79):
ACADL, ACO2, ADARB1, ADCY2, ADRB3, AFF1, AKAP13, ALDH7A1, ANGEL2, APOA1, ARL4C, ASMT, ASRGL1, ATF4, ATP2B3, ATP6V0E1, ATP8B2, BNIP3L, BTF3P11, CARHSP1, CASKIN2, CBLB, CCDC25, CCN2, CCT8,
CD40, CD53, CD55, CDC14A, CHCHD7, CNNM3, CPNE6, CRTAP, CSGALNACT2, CTBP2, DDX31, DLEC1, DNAJC6, DOCK6, DPT, DR1, DTNA, EDA, FZD1, G3BP2, GOLGA1, GPR22, GRID2, H2AX, HADH,
HAVCR1, HBS1L, HEMK1, IDH3A, IDH3B, IGFBP1, IGFBP2, IKBKE, KAT6A, KAT6B, KCNH6, LCN2, MAPT, NOS2, NOTCH2, NPAS1, NPAT, NRF1, OLFML2B, P2RY14, P2RY2, PDE4DIP, PTGDR, RBCK1, TACC2,
TBC1D1, TRIM13, WASHC3, XIST

Down-regulated or lower (71):
- DDR1 (discoidin domain receptor tyrosine kinase 1)
- CHN2 (chimerin 2)
- OSGIN1 (oxidative stress induced growth inhibitor 1)
- ILK (integrin linked kinase)
- ATP8B4 (ATPase phospholipid transporting 8B4 (putative))
- ZNHIT6 (zinc finger HIT-type containing 6)
- STAT5B (signal transducer and activator of transcription 5B)
- ABCC8 (ATP binding cassette subfamily C member 8)
- PLXNA1 (plexin A1)
- H2AZ2 (H2A.Z variant histone 2)
- NRG1 (neuregulin 1)
- BAD (BCL2 associated agonist of cell death)
- ATP1B1 (ATPase Na+/K+ transporting subunit beta 1)
- IPO9 (importin 9)
- ATP2C1 (ATPase secretory pathway Ca2+ transporting 1)
- PSME2 (proteasome activator subunit 2)
- EPAS1 (endothelial PAS domain protein 1)
- ARHGAP11A (Rho GTPase activating protein 11A)
- CCR9 (C-C motif chemokine receptor 9)
- ZNF787 (zinc finger protein 787)
- CENPC (centromere protein C)
- ARHGAP26 (Rho GTPase activating protein 26)
- SASH3 (SAM and SH3 domain containing 3)
- ZNHIT3 (zinc finger HIT-type containing 3)
- AARS1 (alanyl-tRNA synthetase 1)
- ARL4C (ARF like GTPase 4C)
- ASB1 (ankyrin repeat and SOCS box containing 1)
- GPR65 (G protein-coupled receptor 65)
- ANK1 (ankyrin 1)
- CD47 (CD47 molecule)
- ANKRD27 (ankyrin repeat domain 27)
- CSK (C-terminal Src kinase)
- DAXX (death domain associated protein)
- MAB21L1 (mab-21 like 1)
- EFCAB11 (EF-hand calcium binding domain 11)
- SLC3A2 (solute carrier family 3 member 2)
- MAN2B1 (mannosidase alpha class 2B member 1)
- SGCB (sarcoglycan beta)
- BNC2 (basonuclin zinc finger protein 2)
- EGFR (epidermal growth factor receptor)
- DENR (density regulated re-initiation and release factor)
- TFDP1 (transcription factor Dp-1)
- GPATCH3 (G-patch domain containing 3)
- GARRE1 (granule associated Rac and RHOG effector 1)
- SPINK2 (serine peptidase inhibitor Kazal type 2)
- CD86 (CD86 molecule)
- IPO7 (importin 7)
- BTN3A1 (butyrophilin subfamily 3 member A1)
- DEGS1 (delta 4-desaturase, sphingolipid 1)
- H2AC8 (H2A clustered histone 8)
- RPN1 (ribophorin I)
- HROB (homologous recombination factor with OB-fold)
- KAT8 (lysine acetyltransferase 8)
- APPBP2 (amyloid beta precursor protein binding protein 2)
- EML3 (EMAP like 3)
- ERAP1 (endoplasmic reticulum aminopeptidase 1)
- ARHGAP25 (Rho GTPase activating protein 25)
- PPP1R14B (protein phosphatase 1 regulatory inhibitor subunit 14B)
- DAG1 (dystroglycan 1)
- SLC30A10 (solute carrier family 30 member 10)
- CAT (catalase)
- APAF1 (apoptotic peptidase activating factor 1)
- SOX11 (SRY-box transcription factor 11)
- SH3BP5 (SH3 domain binding protein 5)
- CTSE (cathepsin E)
- RFX5 (regulatory factor X5)
- OXA1L (OXA1L mitochondrial inner membrane insertase)
- XBP1 (X-box binding protein 1)
- CDC16 (cell division cycle 16)
- DPF2 (double PHD fingers 2)
- GRK3 (G protein-coupled receptor kinase 3)
